BRD-K84260700
Homo sapiens, Harmonizome dataset LINCS L1000 CMAP Chemical Perturbation Consensus Signatures

Set type: small molecule perturbation
Association: gene-small molecule associations by differential expression of gene following small molecule perturbation
Measurement: gene expression by L1000 assay

Increased expression (68):
- GATA3 (GATA binding protein 3)
- KCNK7 (potassium two pore domain channel subfamily K member 7)
- RGS6 (regulator of G protein signaling 6)
- CDK19 (cyclin dependent kinase 19)
- ODAD2 (outer dynein arm docking complex subunit 2)
- MTMR10 (myotubularin related protein 10)
- PCCB (propionyl-CoA carboxylase subunit beta)
- ATP6V1D (ATPase H+ transporting V1 subunit D)
- LCE2B (late cornified envelope 2B)
- KRT2 (keratin 2)
- MT4 (metallothionein 4)
- TM7SF2 (transmembrane 7 superfamily member 2)
- KPLCE (KPRP N-terminal and LCE C-terminal like protein)
- RRM1 (ribonucleotide reductase catalytic subunit M1)
- ESR2 (estrogen receptor 2)
- TLK2 (tousled like kinase 2)
- SLC25A30 (solute carrier family 25 member 30)
- CHST10 (carbohydrate sulfotransferase 10)
- POPDC2 (popeye domain cAMP effector 2)
- SLC5A7 (solute carrier family 5 member 7)
- SFI1 (SFI1 centrin binding protein)
- ADAM20 (ADAM metallopeptidase domain 20)
- LAMP5 (lysosome associated membrane protein 5)
- KCNAB3 (potassium voltage-gated channel subfamily A regulatory beta subunit 3)
- DDO (D-aspartate oxidase)
- ITIH4 (inter-alpha-trypsin inhibitor heavy chain 4)
- LORICRIN (loricrin cornified envelope precursor protein)
- OLA1 (Obg like ATPase 1)
- KRTAP5-8 (keratin associated protein 5-8)
- MBD5 (methyl-CpG binding domain protein 5)
- ERBB4 (erb-b2 receptor tyrosine kinase 4)
- IPPK (inositol-pentakisphosphate 2-kinase)
- CCL27 (C-C motif chemokine ligand 27)
- CASP7 (caspase 7)
- PWP1 (PWP1 homolog, endonuclein)
- HLA-DOA (major histocompatibility complex, class II, DO alpha)
- CEP85 (centrosomal protein 85)
- SOX3 (SRY-box transcription factor 3)
- TUBA8 (tubulin alpha 8)
- CEPT1 (choline/ethanolamine phosphotransferase 1)
- OR7A17 (olfactory receptor family 7 subfamily A member 17)
- UTY (ubiquitously transcribed tetratricopeptide repeat containing, Y-linked)
- ULK4 (unc-51 like kinase 4)
- BCAN (brevican)
- WASF1 (WASP family member 1)
- MTERF3 (mitochondrial transcription termination factor 3)
- DSC1 (desmocollin 1)
- SART3 (spliceosome associated factor 3, U4/U6 recycling protein)
- CDSN (corneodesmosin)
- OR1F1 (olfactory receptor family 1 subfamily F member 1)
- HOXC5 (homeobox C5)
- TAS2R1 (taste 2 receptor member 1)
- RGSL1 (regulator of G protein signaling like 1)
- TBCA (tubulin folding cofactor A)
- VEZT (vezatin, adherens junctions transmembrane protein)
- HOMER2 (homer scaffold protein 2)
- PRDM4 (PR/SET domain 4)
- VPREB3 (V-set pre-B cell surrogate light chain 3)
- KRT32 (keratin 32)
- VDAC1 (voltage dependent anion channel 1)
- ITPKB (inositol-trisphosphate 3-kinase B)
- FUT8 (fucosyltransferase 8)
- UTP18 (UTP18 small subunit processome component)
- SORBS1 (sorbin and SH3 domain containing 1)
- OTUB2 (OTU deubiquitinase, ubiquitin aldehyde binding 2)
- ESR1 (estrogen receptor 1)
- CKMT2 (creatine kinase, mitochondrial 2)
- FABP3 (fatty acid binding protein 3)

Decreased expression (58):
CYCS, NUP93, VPS28, CACNA1G, CLCA4, DFFA, TMX2, MUC4, PGAM1, FXYD3, ANKRD40CL, ZG16, VCX2, G3BP2, CEACAM7, NGRN, TNFRSF4, ZBTB3, TIMM23, PAEP, HHLA2, PLAAT2, LPAR6, PNLIPRP2, GHITM,
AKR1B10, FCGBP, ZXDC, GUCA2A, GTF3C2, PCBP1, PTPRR, PCLO, UGT2B17, TSPAN1, EN1, TEX11, AKAP9, CAPN2, STON1, S100P, CRMP1, SIGLEC1, MAGEC2, POLH, UBAC1, MYO15B, MARCKS, MEP1A, RCBTB2,
COQ4, CTAG2, VGLL1, LRRC19, ID1, CEACAM5, NAGA, RAB5IF
